# BRD-K77547509_3-cyclohexyl-6-{4-[3-(trifluoromethyl)phenyl]piperazin-1-yl}pyrimidine-2,4(1H,3H)-dione_HT29_6.0_h_10.0_um

Organism: Homo sapiens
Source: Harmonizome dataset LINCS L1000 CMAP Signatures of Differentially Expressed Genes for Small Molecules
Set type: small molecule perturbation
Association: gene-small molecule associations by differential expression of gene following small molecule perturbation
Measurement: gene expression by L1000 assay

Increased expression (69):
1060P11.3, APLP2, BAG3, BASP1, CD99, CHST15, CLU, CRIP1, CSTA, CYP1B1, DSG3, DUSP14, ELL2, EMP1, ETS2, EZH2, EZR, FASTKD5, FBXO11, FGFR3, FN1, FSCN1, GABPB1, GLRX, GSTP1,
HMGCS1, HSPA5, IDI1, IGF2BP3, INSIG1, IRX5, ISCA1, JUP, KLHL7, KRT4, KRT6A, KRT6B, LCN2, LMO2, MAFB, MAP2K3, MTSS1, NAT1, NDRG1, NPY, NR4A3, PI3, PLEKHF2, PRDX1, PRG2,
PRSS8, RARRES1, S100A10, S100A7, S100A8, S100A9, SELENBP1, SERPINB13, SERPINB3, SLPI, SOX4, TACSTD2, TNFSF10, TNNT1, TSC22D1, TSPAN7, TUBA1A, VAT1, XIST

Decreased expression (79):
- ASPM (assembly factor for spindle microtubules)
- TRIP6 (thyroid hormone receptor interactor 6)
- MET (MET proto-oncogene, receptor tyrosine kinase)
- MTCL1 (microtubule crosslinking factor 1)
- SPG11 (SPG11 vesicle trafficking associated, spatacsin)
- PPARG (peroxisome proliferator activated receptor gamma)
- NMT1 (N-myristoyltransferase 1)
- EXOC1 (exocyst complex component 1)
- RALGAPA1 (Ral GTPase activating protein catalytic subunit alpha 1)
- MECOM (MDS1 and EVI1 complex locus)
- TCERG1 (transcription elongation regulator 1)
- SCNN1A (sodium channel epithelial 1 subunit alpha)
- CEACAM1 (CEA cell adhesion molecule 1)
- RPS4Y1 (ribosomal protein S4 Y-linked 1)
- TRPS1 (transcriptional repressor GATA binding 1)
- PBX3 (PBX homeobox 3)
- MFAP5 (microfibril associated protein 5)
- RECQL (RecQ like helicase)
- UBE3C (ubiquitin protein ligase E3C)
- INTS3 (integrator complex subunit 3)
- TIMM9 (translocase of inner mitochondrial membrane 9)
- RBBP8 (RB binding protein 8, endonuclease)
- SPINK1 (serine peptidase inhibitor Kazal type 1)
- STAMBP (STAM binding protein)
- SEMA3C (semaphorin 3C)
- OXTR (oxytocin receptor)
- MTDH (metadherin)
- BHLHE41 (basic helix-loop-helix family member e41)
- FAM13A (family with sequence similarity 13 member A)
- SORL1 (sortilin related receptor 1)
- CEMIP2 (cell migration inducing hyaluronidase 2)
- SLC16A5 (solute carrier family 16 member 5)
- NID2 (nidogen 2)
- GTF2H1 (general transcription factor IIH subunit 1)
- MACF1 (microtubule actin crosslinking factor 1)
- CAPRIN2 (caprin family member 2)
- HPGD (15-hydroxyprostaglandin dehydrogenase)
- PTGIS (prostaglandin I2 synthase)
- FUT8 (fucosyltransferase 8)
- FHL2 (four and a half LIM domains 2)
- GSAP (gamma-secretase activating protein)
- NFIB (nuclear factor I B)
- RNMT (RNA guanine-7 methyltransferase)
- CDK12 (cyclin dependent kinase 12)
- ABCA1 (ATP binding cassette subfamily A member 1)
- AREG (amphiregulin)
- FBN1 (fibrillin 1)
- ZNF160 (zinc finger protein 160)
- TFPI2 (tissue factor pathway inhibitor 2)
- TSEN2 (tRNA splicing endonuclease subunit 2)
- ATM (ATM serine/threonine kinase)
- ZBTB35 (zinc finger and BTB domain containing 35)
- OAS1 (2'-5'-oligoadenylate synthetase 1)
- LOC100505650
- ZMIZ1 (zinc finger MIZ-type containing 1)
- C2CD5 (C2 calcium dependent domain containing 5)
- SLC38A2 (solute carrier family 38 member 2)
- STAR (steroidogenic acute regulatory protein)
- MBNL2 (muscleblind like splicing regulator 2)
- PMS1 (PMS1 homolog 1, mismatch repair system component)
- ETV5 (ETS variant transcription factor 5)
- SEH1L (SEH1 like nucleoporin)
- ARMCX2 (armadillo repeat containing X-linked 2)
- NOL3 (nucleolar protein 3)
- TSPAN8 (tetraspanin 8)
- CD55 (CD55 molecule (Cromer blood group))
- OXR1 (oxidation resistance 1)
- USO1 (USO1 vesicle transport factor)
- JADE2 (jade family PHD finger 2)
- CEP15 (centrosomal protein 15)
- PLEKHA5 (pleckstrin homology domain containing A5)
- MX1 (MX dynamin like GTPase 1)
- ATR (ATR checkpoint kinase)
- RXYLT1 (ribitol xylosyltransferase 1)
- GOLGA8A (golgin A8 family member A)
- PLXDC1 (plexin domain containing 1)
- GPX2 (glutathione peroxidase 2)
- CDC42BPA (CDC42 binding protein kinase alpha)
- ABCC3 (ATP binding cassette subfamily C member 3)
